Sars-Cov-2 Covid-19 Modeling Discovery GSE155518 1
Homo sapiens, Enrichr library RNAseq Automatic GEO Signatures Human

Study: GSE155518
Set type: genes differentially expressed between conditions of a GEO RNA-seq study

Up-regulated or higher (250):
SLC17A9, POM121L7P, SH3TC1, ITGB3, NME3, HLA-K, PFN3, IFIH1, IQCN, MTCO1P12, ID1, SCGB1A1, CT476828.21, RELB, SECTM1, PALM2AKAP2, C1QTNF8, CAV1, GCGR, ATP5PD, SAMD9L, HES4, TNFAIP3, CYP26C1, TET3,
PPP1R15A, PPP1R26P4, FICD, H2BC12, CCN1, MN1, RP11-805F19.4, RIMBP3B, UCP3, EPSTI1, PARP12, RPS6KA4, IGF2, LIMS2, CSRNP1, RP1-34B20.4, TSHZ1, AC037459.4, SAMD9, DOC2GP, SYT8, TMT1B, HELZ2, IFIT2, EXTL1,
H2BC5, NRSN1, FSTL3, RP11-382B18.6, HIVEP2, S100A2, KRT6A, GAS6, TELO2, KRT17, IFNL1, GTF2IP13, KDM2B, FGFBP1, PRAMEF6, SPOCK2, NR2E1, JUN, PLSCR1, DUSP1, LYPD2, MTRNR2L13, IFIT1, FOXE3, RND3,
CT476828.20, AC009060.1, RP11-12A20.6, ATP10A, PI3, GOLGA8G, ICAM5, CRYBG2, SLC6A10P, DUX4L19, BATF2, TTLL11, SENP3-EIF4A1, TGM1, CTD-2369P2.12, TRAF2, TAS1R3, MAP3K8, THY1, PERM1, CRIP1, JAG2, KRT16P2, GPX3, PIM1,
KCNQ2, MPRIP, AC241377.1, FLNC, ITGA7, OASL, FOSB, KRT5, LRRC10B, PIM3, ZAN, OAS1, ALOXE3, PRRX2, SLC22A20P, TRAF1, SHANK3, H2BC6, BEGAIN, GOLGA8K, DDX39A, EFEMP1, RP11-822E23.6, RP11-578F21.6, PER1,
H3C14, NUTM2E, ZNF668, CYGB, GALR3, REXO1L6P, PITX1, MYLK2, IRF7, USP17L11, TSPOAP1, CROCC2, ALDH1A3, USP17L17, GMPR, DDX60, ITPKA, TH, IFI44L, H4C14, NFKB2, KIF7, SYNJ2BP-COX16, MX1, SLC38A5,
TREML2, IFI44, SAMD4A, SELE, EGR1, IKBKGP1, RIGI, MMP28, IFIT3, CLEC18C, AMDHD1, RP11-958N24.1, APOBR, ISG15, POLB, DUX4L4, TMEM80, DOK7, ESPN, ADAM8, DHX58, H2BC18, SBF1P1, FAM90A17, SLC7A5,
CH507-42P11.8, MSLN, EPHA2, SERPINB3, NR1D1, KCNN4, RNF223, SDCBP2, HERC6, ATF3, SSC5D, PSMC1P1, OAS3, CORO1A, H3C15, KCNC1, EREG, CTD-2021A8.3, ELFN2, OAS2, TREX1, POU3F3, CT476828.5, CCDC154, KRT16P1,
IGHE, H2BC21, APOC2, DDIT3, PER3, CHST3, BMP2, ADAM19, RP11-613E4.5, ABCD1P5, LAP3, ZBTB10, CEND1, FOSL1, CYP1A1, ABTB2, SACK1A, DUX4L16, KLF2, KRT4, DUSP2, NXPH3, USP18, BST2, MGAT5B,
SLC38A9, FOXN1, BSN, TMEM278, IFI35, BAIAP3, DHX34, NBPF8, MUC5AC, HDAC9, AQP1, GATA6, MYBL2, KLF4, ITGB1P1, PRR18, GRM4, NR1D2, PLD4, ZNF469, CELSR3, TUBB8P2, H2AC12, IER2, TNRC18P2

Down-regulated or lower (250):
SLC26A4, LRRC8B, HSD17B11, CFB, GUCY1B1, CCT6P4, PDGFD, PIGR, ZNF33B, RP11-298I3.5, POU2F3, PDZK1IP1, LRIG3, SPTSSA, TOX, CASQ2, RNF180, OR5H1, LPL, AC069513.1, SAA2, NCMAP, BCKDHB, WASHC3, PCMTD1,
DNAJC28, FRG2DP, RABGEF1, AC098826.5, CH17-431G21.1, GASK1B, THOC3, HKDC1, GGNBP2, SOCS2, PSG5, RP4-566D2.1, PBOV1, TFRC, CYP20A1, PDE6C, RP11-68E19.1, SLC12A2, BTBD8, POLI, GK, BMS1P10, MEX3A, RAPGEF5, RCBTB1,
RRAGD, CH17-264B6.4, TSPAN6, PGM3, IGIP, GLCE, COL8A1, SLC6A15, CEP112, ADAMTS7P4, PTP4A3, ZNF84, E2F3P2, RHBDL2, NIPSNAP3A, GCA, MMP7, AC098614.2, NRGN, PIGBOS1, GSTA4, ANKRD20A1, DMBT1, CNTLN, LCP1,
CH17-64J14.4, EEF1A1P5, IL13RA2, PPM1N, MTND1P23, TSHZ2, HLA-DMA, RDH10, ANKRD36, RTL5, POGLUT1, FKBP4P8, PCMTD2, ZNF300P1, ENPP3, ZNF734P, ALPL, ZNF92, SAA1, POLR3B, MCUR1, RP11-345J4.3, EML6, ALOX15B, FGA,
RBMY1B, RNF6P1, C18orf54, TMTC2, PURA, KIT, MTRNR2L1, DNAH5, DEFB4B, CD36, HLA-DRA, ANGPTL3, DSG3, TMEM144, SRD5A3, CAPN13, MAF, KBTBD6, PARM1, LCN2, DENND11, C4A, AC113404.1, ANKRD30B, FAM217B,
ANP32E, RAD17P1, KCNE3, RP11-368M16.3, ADAM18, RBM48, MFSD6, DDX52, OLA1P1, SEC16B, SERPINA3, ENOX1, KDR, ZNG1C, ATP10B, NPR1, PIM2, SUCLA2P1, CP, SCN1A, ATG4C, MRTFB, BICDL1, CIITA, NIBAN1,
AC092933.4, OR11H5P, TMEM196, IRAK3, ADH6, HP, ALG10, CCDC82, ETV1, C16orf89, MECOM, CLDN10, COMMD3, FCGBP, F11, GRIA2, PLGLB2, RP11-512F24.1, CWF19L2, ALPK3, NEK2P4, ANO5, ABCA8, RP11-217O12.1, SNX10,
TIMP3, NPM1P40, IDNK, IDI2, GTF2IP4, PRAMEF5, RP11-176H8.1, NELL2, SIPA1L2, AC006026.9, GUCY1A1, ZNG1A, FAXC, FGFR3, PLEKHG7, FRG2, ACAD8, CDRT4, XRCC4, PAN3, CEP57L1, EPHX4, LRP2, HADH, GPRASP2,
HMGB3, TMEM268, FGL1, MUC5B, CEMP1, TSPY8, RP11-134F2.8, POLR3G, RNF168, INSIG2, TGDS, ELAPOR2, NLN, BCL2L2-PABPN1, RP5-1021I20.4, RP11-212J19.1, C4BPA, POMC, RND1, CTD-2331H12.8, ASGR1, CLIC6, RP11-376N17.4, GNPDA2, TAPT1,
ARPIN-AP3S2, SMG1P2, DUS4L, PRSS2, HFM1, WFDC2, HTR3A, GLRB, CXCL14, HLA-DQB1, BMP3, BPIFA1, SGIP1, HLA-DPB1, HLA-DMB, CBLB, RCC2P3, ANKRD20A4P, PDCD4, SGPP2, AP1S2, RP11-366M4.11, RP11-504P24.3, RP11-673C5.1, CFTR
